Organism: Mus musculus
Source: Enrichr library SysMyo Muscle Gene Sets
Set type: genes differentially expressed in disease samples or models against controls
Resource: http://sys-myo.rhcloud.com/

Up-regulated or higher (149):
2610027F03Rik, 4930555F03Rik, Alpk2, Anxa8, Apba2, Arfgap2, Arfgap3, Arhgap45, Arl4d, Arnt2, Arrb1, Arsj, Asb10, Atp8b3, Atxn7l1os2, Bag2, Bcas1, Bend3, Brd2, Camp, Ccdc43, Ccn1, Ccn2, Ces1h, Cited2,
Cmtr2, Col12a1, Cryba4, Csf1, Cspg5, Cyb561d1, Dkc1, Dlk2, Dlx2, Dok3, Dusp9, Ehd3, Eif3b, Eif4g1, Emb, Esrrg, Evpl, Eya4, Fam163a, Fam98a, Fat1, Foxb2, Galk2, Gas6, Gdpd3,
Gfm1, Glis3, Gm22620, Gm5124, Gmds, Gnl3, Gorasp2, Gpr161, Gpsm1, Gpx3, Grwd1, Gsc2, Hapln3, Hcst, Hip1r, Hp, Hspb8, Id2, Igf1, Il1rn, Ints3, Itga5, Kif9, Tbx1, Lpin3,
Lrfn4, Lrrc59, Lyzl1, Magix, Mark4, Mat2a, Mgmt, Mical2, Mmgt1, Mn1, Ms4a15, Mtcl3, Mthfd1, Myo10, Naa16, Nell2, Nkx2-4, Nolc1, Nos2, Npr3, Nuak2, Nubp2, Oas1f, Omd, Osgin1,
P3h2, P4ha3, Pappa2, Pgm3, Pitx1, Pkp2, Plekhh1, Polr2b, Polr3g, Polrmt, Ppa1, Prmt5, Prorp, Ptch2, Rasl11a, Rflnb, Rnd1, Robo4, Safb, Sbsn, Sec23b, Sec31a, Sec61a1, Serpinb6c, Sfrp2,
Siglecl2, Slc20a1, Slc6a7, Slc7a6, Smad6, Smad7, Sobp, Spns3, Srsf2, Tg, Thbs2, Them6, Tlr12, Tomm40, Tsr1, Tstd2, Ubqln2, Vcl, Wbscr25, Wdr46, Wnt4, Ykt6, Zfp13, Zp1

Gene list: MGS1055 Murine C2C12 myotube 48h diff v 0h diff GSE11415
Study: GSE11415
